Set: OSBPL6
Species: Homo sapiens
Database: Harmonizome dataset LINCS L1000 CMAP CRISPR Knockout Consensus Signatures
Description: oxysterol binding protein-like 6. This gene encodes a member of the oxysterol-binding protein (OSBP) family, a group of intracellular lipid receptors. Most members contain an N-terminal pleckstrin homology domain and a highly conserved C-terminal OSBP-like sterol-binding domain. Transcript variants encoding different isoforms have been identified. [provided by RefSeq, Jul 2008] (NCBI Entrez Gene Database, 114880)
Link: https://ncbi.nlm.nih.gov/gene/114880
Set type: gene perturbation
Association: gene-gene associations by differential expression of gene A following perturbation of gene B
Measurement: gene expression by L1000 assay

Increased expression (249):
HOPX, FABP4, MGLL, PODXL, TFF3, APOD, LCP1, KRT14, CCNA2, SERPINB5, IGFBP5, TGFBR3, MFAP5, SERPINB2, SCGB2A2, FLNA, VWF, AZGP1, PROM1, ORC1, NID1, PDGFD, IGFBP2, FGFBP1, COL15A1,
RGS13, PEG10, CRYBG1, DDX21, MGP, FXYD3, RNASE1, SCGB1D2, CEACAM5, BLTP2, ABLIM1, MMP3, ALDH1A3, MMP10, PAPSS2, GAS1, MT1X, CDH5, LMO2, CRABP2, EPHB3, DPYSL3, LHFPL6, AGR2, HMGCS1,
TLCD3A, SPARCL1, CRABP1, POLDIP2, PMP22, COL4A2, KLK10, XIC, NUPR1, IRAK1, INSM1, PDGFRA, CARD10, DMD, ZMIZ1, RBMS1, FMOD, LAMP1, FSTL1, KRT6B, MT1H, RPS6KA2, INAVA, OSBPL10, C1R,
KLK11, NES, GSTP1, CYP27B1, EMP2, TM4SF1, CPE, HSPA1A, DAAM1, ACKR1, NDRG1, SUPV3L1, AMIGO2, TACC1, NFATC3, FILIP1L, PCSK1, RFTN1, KANK1, TFF1, SPRR1B, TRIM29, CCN2, TNIP1, TENT5A,
SWAP70, FDPS, SST, LPP, TIMP3, PPP1R3C, BMP2, GAREM1, RASIP1, AHNAK2, MT1G, NOTCH1, SPRR1A, MYH11, TSC22D3, SLC38A1, MAP4K4, TAGLN, ADAMTS1, GAL, WWTR1, ACKR3, LYPD1, TNS3, LAMP3,
CRYAB, COL14A1, PTGIS, BCL2L2, LDLR, MT2A, MT1HL1, PTGER4, HEPH, PLXND1, KRT17, MEOX2, IRS2, TFAP2C, MX2, AQP1, PNMA1, RET, CLEC2B, GATM, TCTA, CEACAM6, AQP3, SMTN, CTSA,
RNPS1, SDC1, HEATR1, PELI1, PKP2, NCOR2, IDO1, TRIM44, GCG, PDZK1IP1, ITGA6, FGFR1, RAPGEF5, PLK1, ARNT2, CNR1, LPIN1, OLFML2A, ADGRG2, SELE, SASH1, AREG, SPRY4, PDZD2, IER2,
DNAJA3, IL1A, SYNM, ADH1B, DSG1, SOCS1, CRCT1, PLVAP, HNRNPM, MALL, CHST3, NXN, TNXB, IRF8, CCN3, RTN2, SFRP1, GLS, FZD10, CDH11, PLAU, FBXO21, SAMD4A, LAMA2, SGCE,
REG1B, ADCY9, TMSB15A, EFNA1, CXCR4, KRT6A, SOX9, SOX4, AP3D1, TUFT1, PCSK5, CD34, AVIL, DSG3, KCNE4, C7, PEG3, ZBED2, FUT1, COQ8A, XYLT1, ACADVL, TFPI, MMP2, KLK8,
CYP1B1, BRD4, SLC43A3, CHRDL1, ACTC1, CRIM1, CALB1, PLAT, CD93, SCRG1, TSPAN12, MACF1, ZC3H7A, SLC39A8, DPP4, ACTG2, AKAP8, HSPA9, ENAH, OBSL1, PDLIM2, AKAP8L, SULT1C2, PIP4K2C

Decreased expression (250):
CHP1, STEAP1, LTF, PCNA, SERPINA1, CKS2, CLEC7A, HLA-DQA1, SDHAF3, GGH, CLC, FIS1, SORD, GATA2, RB1, EVI2A, RGS10, RAB40B, PGD, COL4A5, AKR1C2, NELL1, NAMPT, ARG1, ALOX5,
PIK3R1, PCLAF, ENC1, FPR1, SHTN1, MICAL2, CYCS, HSD17B11, FCER1A, TENT5C, FAM171A1, CDC42, RCN2, NELL2, PON2, DIPK1A, ABCC4, AQP9, SIRT3, CTSB, FYB1, PRKAR2B, CAMK2N1, SELL, ARPP19,
ECHDC2, POLE2, SAMSN1, XPO7, APOC1, MBOAT7, DMTF1, CYP4F3, ADD3, UAP1, GSTO1, SLC2A3, GTPBP8, EEF1E1, NUDT11, HCRTR1, TMEM50B, CUX2, DPY19L2P2, RCBTB2, PLBD1, FGB, SSR3, NR1D2, SLC27A5,
BLNK, HMGN4, SELPLG, AP1S1, AK5, CSAD, GINS1, TMEM230, HAMP, IL6ST, UBL3, CLEC4A, MNDA, COPS4, PCLO, SPTSSA, CPA3, LILRA2, TMEM106B, KRT19, CYBB, CNTNAP2, GCA, MGAM, ZNF331,
PLAAT4, SLC25A14, AKR1C1, BBIP1, WASHC3, ZBTB18, SRPK2, FGA, NQO1, GNG7, RCHY1, DCK, SORT1, CNPY3, SSX2IP, LRRC17, IGSF6, MPO, TMEM243, GPR37, ATP5F1C, KRCC1, FUCA1, IRF4, RPS4Y1,
CYBA, ENO2, PPBP, MAT2B, ADH5, DHDDS, MS4A3, CEACAM8, PTER, COPS2, PAK1, F5, UBE2E3, SCAMP1, EAPP, TIPRL, ZBTB38, MACIR, RARRES1, BID, SNAP25, FCER1G, PAK1IP1, FAM162A, NPY,
ENTPD1, LRRN3, SERPINB8, CETN2, ZNHIT1, CX3CR1, CROT, FCN1, CREBL2, TMEM168, TRIM13, HMGA1, YPEL5, TNIK, APOA2, RUBCNL, AKR1C3, APMAP, PRKCA, ACTR6, TRAPPC3, NUP37, GDI2, HIGD1A, HPF1,
DDX10, ADK, PPP3CB, ANKMY2, MYT1L, SNHG32, BAG2, CCK, GNAS, C5AR1, MMP8, MED18, BANF1, HACD1, H2AC6, DLEU1, SEC23A, SMYD2, BASP1, ALDH2, CYP2E1, AP1S2, NDRG3, OPN3, FBXL5,
EPHA4, RLIG1, SNRPG, CRADD, LTA4H, HMBS, EFHC2, CAPZA2, DEFA4, NMB, PFDN5, NIPSNAP1, DEFB1, TAL1, LYRM4, ATP7A, ACYP2, ARL3, CSF2RB, ATP5MJ, ITGA2B, WDR41, BCAS3, MANEA, GPN3,
CD2, TBC1D9, EIF5A, F3, DBF4, SSR1, DET1, MARCHF1, DNAJB9, SCO2, RACGAP1, ZDHHC17, NFAT5, ARL6IP5, TPST2, RSL24D1, RETREG1, CSGALNACT1, ITGB3, ELF3, RABIF, SMYD3, EFEMP2, TASP1, STMN2
